Organism: Homo sapiens
Source: Enrichr library HDSigDB Human 2021
Set type: gene signatures collected for Huntington's disease research
Resource: https://www.hdinhd.org/

Genes (54):
GALNT5, EPDR1, SAMTOR, ORC4, IL17RA, MBD5, MAT2A, XDH, SST, PDLIM1, PDE7B, BAALC, TMEM120A, ADSS1, CCDC90B, CBX2, DDIT4L, SLC27A3, UAP1L1, CPEB1, DOCK10, PIP4P2, CAMK2N1, EHD3, HSD11B1,
PGF, RGCC, SLC7A11, RAI1, HTT, PTGFR, TXNRD1, PHLDA2, PCDH7, CIZ1, FAM174C, FAH, PIK3CD, WDR55, LAYN, TM9SF2, EFHD2, GPSM1, SEMA4B, MAB21L1, SSTR1, FOXN2, CUL4B, PRDX3, SCFD2,
PRPSAP2, KLF2, RNF215, EPM2AIP1

Gene set: Genes Down-Regulated In HD Fibroblasts Treated With ZFP-33074 Vs Control GSE127820
Study: GSE127820
